# CPC017 HEPG2 6H-tws119-10.0

Organism: Homo sapiens
Source: Enrichr library LINCS L1000 Chem Pert
Set type: genes differentially expressed after treatment with a drug or compound
Resource: https://clue.io/

Up-regulated or higher (38):
CACNA2D2, SLC35A1, APOOL, STX1A, UTP14A, PRB1, ACSL5, FAM234B, TCF12, FBXW10B, FAM149B1, RPL18, AKR1A1, CARMIL1, XPO7, SQLE, AIMP2, PEA15, SIKE1, ALG12, IFNA2, NSUN5P1, AAK1, ERLIN1, ANAPC5,
ADH5, C5, LMF2, DENR, CDK13, GRID2, DDIT4, APC2, CENPN, C2, CDC40, CDHR1, AKIRIN2-AS1

Down-regulated or lower (51):
- ACKR1 (atypical chemokine receptor 1 (Duffy blood group))
- AFF1 (ALF transcription elongation factor 1)
- AKAP13 (A-kinase anchoring protein 13)
- AKR1C1 (aldo-keto reductase family 1 member C1)
- ARHGAP26 (Rho GTPase activating protein 26)
- ASB8 (ankyrin repeat and SOCS box containing 8)
- ATP6V0A1 (ATPase H+ transporting V0 subunit a1)
- BSPRY (B-box and SPRY domain containing)
- BZW1 (basic leucine zipper and W2 domains 1)
- CAPN9 (calpain 9)
- CCHCR1 (coiled-coil alpha-helical rod protein 1)
- CD4 (CD4 molecule)
- CENPC (centromere protein C)
- COCH (cochlin)
- DICER1 (dicer 1, ribonuclease III)
- DKFZP434A062 (uncharacterized LOC26102)
- DOCK9 (dedicator of cytokinesis 9)
- DR1 (down-regulator of transcription 1)
- DSN1 (DSN1 component of MIS12 kinetochore complex)
- ELAVL1 (ELAV like RNA binding protein 1)
- ELOB (elongin B)
- ERAL1 (Era like 12S mitochondrial rRNA chaperone 1)
- ESRRA (estrogen related receptor alpha)
- FKBP1A (FKBP prolyl isomerase 1A)
- GHRHR (growth hormone releasing hormone receptor)
- GJB3 (gap junction protein beta 3)
- GTF2E2 (general transcription factor IIE subunit 2)
- HESX1 (HESX homeobox 1)
- HLF (HLF transcription factor, PAR bZIP family member)
- HLTF (helicase like transcription factor)
- HMBS (hydroxymethylbilane synthase)
- HSPG2 (heparan sulfate proteoglycan 2)
- HSPH1 (heat shock protein family H (Hsp110) member 1)
- IARS2 (isoleucyl-tRNA synthetase 2, mitochondrial)
- ICAM3 (intercellular adhesion molecule 3)
- IL13RA1 (interleukin 13 receptor subunit alpha 1)
- IL27RA (interleukin 27 receptor subunit alpha)
- KNL1 (kinetochore scaffold 1)
- LDAH (lipid droplet associated hydrolase)
- LDHC (lactate dehydrogenase C)
- LIMCH1 (LIM and calponin homology domains 1)
- MAP2K2 (mitogen-activated protein kinase kinase 2)
- NPR2 (natriuretic peptide receptor 2)
- OR10J1 (olfactory receptor family 10 subfamily J member 1)
- PPIB (peptidylprolyl isomerase B)
- PPIE (peptidylprolyl isomerase E)
- PPP2R5D (protein phosphatase 2 regulatory subunit B'delta)
- TERF2IP (TERF2 interacting protein)
- UGGT1 (UDP-glucose glycoprotein glucosyltransferase 1)
- WASF3 (WASP family member 3)
- XK (X-linked Kx blood group antigen, Kell and VPS13A binding protein)
